# DLAT

Organism: Homo sapiens
Source: Harmonizome dataset CM4AI KOLF21J CRISPRi Gene Perturbation Atlas
Set type: gene perturbation
Association: gene-gene perturbation associations by differential expression of gene A following perturbation of gene B
Measurement: gene expression by RNA-seq

dihydrolipoamide S-acetyltransferase. This gene encodes component E2 of the multi-enzyme pyruvate dehydrogenase complex (PDC). PDC resides in the inner mitochondrial membrane and catalyzes the conversion of pyruvate to acetyl coenzyme A. The protein product of this gene, dihydrolipoamide acetyltransferase, accepts acetyl groups formed by the oxidative decarboxylation of pyruvate and transfers them to coenzyme A. Dihydrolipoamide acetyltransferase is the antigen for antimitochondrial antibodies. These autoantibodies are present in nearly 95% of patients with the autoimmune liver disease primary biliary cirrhosis (PBC). In PBC, activated T lymphocytes attack and destroy epithelial cells in the bile duct where this protein is abnormally distributed and overexpressed. PBC enventually leads to cirrhosis and liver failure. Mutations in this gene are also a cause of pyruvate dehydrogenase E2 deficiency which causes primary lactic acidosis in infancy and early childhood.[provided by RefSeq, Oct 2009] (NCBI Entrez Gene Database, 1737)

Increased expression (220):
CCDC81, ADGRE1, TSGA13, TMEM151A, SYNPO2L, UMOD, VSTM2A, GJB1, LRRC56, MBD3L3, CDH5, SLC5A1, DDX43, CPED1, ZNF98, TAS2R5, KLHL35, PIGZ, SIX6, LAPTM5, CFAP74, PAX3, SLC22A13, ASB17, GMNC,
S100A1, HIPK4, MPO, HES2, STEAP4, PLA2G10, PCDHGA12, NR2F2, SOWAHB, TMEM82, TAS2R1, GYPB, GPR26, SLC23A3, ALPK2, BRINP2, MYZAP, C1orf146, TMEM217, NPR3, CATSPERT, H1-6, PYCR3, UNC93A, PNLIPRP1,
MGAT4D, PLCZ1, APOBEC3G, IFIT1B, TSPAN1, ATP5MGL, CBY2, ANKRD42-DT, MAP3K4-AS1, AGA-DT, PRRT1B, H2BK1, LOC124903372, TMEM272, CLEC20A, H4C13, SPATC1, OSTN, NDP, VSX2, CHRD, TNFRSF18, ZBTB16, IRF4, CCDC13,
LTBP2, PCDHB13, WDR31, C3orf80, SLC22A25, SPAG4, S100B, S100G, HSPB6, TLR6, TLR1, BRSK1, NHLRC1, TMEM236, KLHL33, MESP1, AQP8, RESP18, INSM1, SH2D1A, LCNL1, OPRK1, RGS11, MOG, SMKR1,
HAMP, MRGPRE, GET4, CLC, PEG10, CDH22, GFI1B, CSF1R, PF4, IP6K3, BEAN1, FSHR, CFAP47, SLC31A2, ZFP92, TF, SIAH3, RASL11A, LY96, HTR1B, VWA3A, RANBP3L, CLEC4C, SLC6A17, FAM163A,
DMRT2, RNFT1, DES, RBP4, PCDHAC1, TGM4, PADI3, AHSG, NKPD1, ART1, EOMES, C22orf31, FOXG1, AOC1, PSTPIP1, GCKR, GALNTL6, HLA-DQB1, DBH, MNX1, CD34, TMPRSS15, SULT1C4, FAM25G, SMYD1,
MYADML2, ZNF471, PPEF2, LMAN1L, RERGL, HHIP, KCNA5, ORM2, ABCC6, USP49, CDH24, FOXRED1, CIC, PDP1, ATP8A2, DNAI4, SUOX, HSD3B7, GPT2, JRKL, CC2D2A, TTYH2, ZGLP1, SRP9, MANEAL,
ELK1, GPR155, GPR179, RBMS3, NUDT9, SYMPK, SELENOS, SLC50A1, DOK6, FHL1, CKAP2L, TCEAL1, GIGYF1, KCNN3, PRUNE1, HLTF, RABGAP1L, ZSWIM3, DNM3, ZNF92, CEP20, COL11A1, RGN, KHK, WBP1L,
SAMSN1, PLXNC1, NFYC, ANKFY1, PLIN5, VAMP5, SNAP25, NXNL2, MYOCOS, TP73, SMIM15, MESD, IFIT1, ZFP30, OSBP, VAC14, ZCCHC10, ZBTB10, STK39, CALCB

Decreased expression (110):
- FAM50B (family with sequence similarity 50 member B)
- C19orf44 (chromosome 19 open reading frame 44)
- KAT2A (lysine acetyltransferase 2A)
- ATOSB (atos homolog B)
- DMAC2L (distal membrane arm assembly component 2 like)
- ARHGAP27 (Rho GTPase activating protein 27)
- KLF5 (KLF transcription factor 5)
- SLC25A21 (solute carrier family 25 member 21)
- CHD5 (chromodomain helicase DNA binding protein 5)
- PDE11A (phosphodiesterase 11A)
- ZNF837 (zinc finger protein 837)
- C1QTNF6 (C1q and TNF related 6)
- DICER1 (dicer 1, ribonuclease III)
- FIZ1 (FLT3 interacting zinc finger 1)
- ZNF773 (zinc finger protein 773)
- CEP131 (centrosomal protein 131)
- FERRY3 (FERRY endosomal RAB5 effector complex subunit 3)
- PLEK2 (pleckstrin 2)
- ARMC12 (armadillo repeat containing 12)
- FGF4 (fibroblast growth factor 4)
- HRH1 (histamine receptor H1)
- GPRASP1 (G protein-coupled receptor associated sorting protein 1)
- P2RY8 (P2Y receptor family member 8)
- HYPK (huntingtin interacting protein K)
- ECT2L (epithelial cell transforming 2 like)
- POMC (proopiomelanocortin)
- SCN2A (sodium voltage-gated channel alpha subunit 2)
- SERPINA10 (serpin family A member 10)
- PLXDC1 (plexin domain containing 1)
- PKD1L1 (polycystin 1 like 1, transient receptor potential channel interacting)
- GPX2 (glutathione peroxidase 2)
- BBS5 (Bardet-Biedl syndrome 5)
- CRX (cone-rod homeobox)
- PNMT (phenylethanolamine N-methyltransferase)
- PADI2 (peptidyl arginine deiminase 2)
- RGPD5 (RANBP2 like and GRIP domain containing 5)
- DCLK3 (doublecortin like kinase 3)
- ZNF624 (zinc finger protein 624)
- SLC47A2 (solute carrier family 47 member 2)
- LOC112694756 (uncharaterized LOC112694756)
- MESP2 (mesoderm posterior bHLH transcription factor 2)
- PLD6 (phospholipase D family member 6)
- NT5C1B (5'-nucleotidase, cytosolic IB)
- ANAPC2 (anaphase promoting complex subunit 2)
- NUDT4B (nudix hydrolase 4B)
- TRHR (thyrotropin releasing hormone receptor)
- DPRX (divergent-paired related homeobox)
- EFCAB9 (EF-hand calcium binding domain 9)
- FAM13C (family with sequence similarity 13 member C)
- SCN3B (sodium voltage-gated channel beta subunit 3)
- TMEM86B (transmembrane protein 86B)
- TESC (tescalcin)
- ARHGEF35 (Rho guanine nucleotide exchange factor 35)
- FAM229B (family with sequence similarity 229 member B)
- GRIN2B (glutamate ionotropic receptor NMDA type subunit 2B)
- AKAP8L (A-kinase anchoring protein 8 like)
- SPDYE2 (speedy/RINGO cell cycle regulator family member E2)
- HPS6 (HPS6 biogenesis of lysosomal organelles complex 2 subunit 3)
- EMID1 (EMI domain containing 1)
- CCT6B (chaperonin containing TCP1 subunit 6B)
- SYNJ2BP (synaptojanin 2 binding protein)
- ZFP69 (ZFP69 zinc finger protein)
- RWDD2A (RWD domain containing 2A)
- ADCY3 (adenylate cyclase 3)
- PPP1R37 (protein phosphatase 1 regulatory subunit 37)
- RMDN2 (regulator of microtubule dynamics 2)
- PPP6R1 (protein phosphatase 6 regulatory subunit 1)
- LRIG1 (leucine rich repeats and immunoglobulin like domains 1)
- EEIG1 (estrogen-induced osteoclastogenesis regulator 1)
- SRSF5 (serine and arginine rich splicing factor 5)
- FGF22 (fibroblast growth factor 22)
- GUCY1A2 (guanylate cyclase 1 soluble subunit alpha 2)
- NKAIN4 (sodium/potassium transporting ATPase interacting 4)
- ZFTRAF1 (zinc finger TRAF-type and ring finger containing 1)
- GPR108 (G protein-coupled receptor 108)
- PLGRKT (plasminogen receptor with a C-terminal lysine)
- ATP5MC2 (ATP synthase membrane subunit c locus 2)
- KHSRP (KH-type splicing regulatory protein)
- MTMR12 (myotubularin related protein 12)
- EXOC1 (exocyst complex component 1)
- BCL6 (BCL6 transcription repressor)
- THAP2 (THAP domain containing 2)
- TBC1D31 (TBC1 domain family member 31)
- PAIP2 (poly(A) binding protein interacting protein 2)
- ZSWIM8 (zinc finger SWIM-type containing 8)
- GRIA4 (glutamate ionotropic receptor AMPA type subunit 4)
- ITFG1 (integrin alpha FG-GAP repeat containing 1)
- ZBTB6 (zinc finger and BTB domain containing 6)
- DDX39A (DExD-box helicase 39A)
- TRIM45 (tripartite motif containing 45)
- GMPPB (GDP-mannose pyrophosphorylase B)
- PRKCD (protein kinase C delta)
- SMCHD1 (structural maintenance of chromosomes flexible hinge domain containing 1)
- YWHAB (tyrosine 3-monooxygenase/tryptophan 5-monooxygenase activation protein beta)
- SLC35E4 (solute carrier family 35 member E4)
- SLC12A9 (solute carrier family 12 member 9)
- PSMA5 (proteasome 20S subunit alpha 5)
- GIT2 (GIT ArfGAP 2)
- B4GAT1-DT (B4GAT1 divergent transcript)
- KYAT1 (kynurenine aminotransferase 1)
- FAM217B (family with sequence similarity 217 member B)
- CPT1C (carnitine palmitoyltransferase 1C)
- IDH2 (isocitrate dehydrogenase (NADP(+)) 2)
- INAFM1 (InaF motif containing 1)
- AMPD2 (adenosine monophosphate deaminase 2)
- HTRA2 (HtrA serine peptidase 2)
- ECHDC3 (enoyl-CoA hydratase domain containing 3)
- DOT1L (DOT1 like histone lysine methyltransferase)
- GGCX (gamma-glutamyl carboxylase)
- TLCD3A (TLC domain containing 3A)
